Gene set: transfectionwithPontinshRNA GSE27813 mcf7:314
Species: Homo sapiens
Database: Enrichr library MCF7 Perturbations from GEO
Study: GSE27813
Set type: genes differentially expressed in MCF7 cells after a perturbation
Resource: http://www.ncbi.nlm.nih.gov/geo/

Up-regulated or higher (252):
ABHD8, ACKR5, ADAM20P1, ADCK2, ADCY9, AGBL3, ALG1L1P, ANKIB1, ARL2, ARSH, ASB13, ATG14, ATP6V0E1, ATXN1, B3GALT6, BCAT2, BCL7B, BTG3, C12orf76, C18orf32, C1orf54, CA13, CAND2, CAPN5, CASR,
CASTOR1, CBX7, CC2D1A, CCDC183-AS1, CD5L, CEMIP2, CERCAM, CERS5, CIART, CLDN23, CMPK1, CMTR2, CNTNAP1, COQ10B, COX14, CRISPLD2, CROT, CRY2, CYB561D1, CYP2J2, CYP2U1, DMRTA2, DNAJB9, DORIP1, DUS2,
EFCAB14, EFR3A, EIF4E2, EIF5A2, EPDR1, EPN3, ERGIC1, F8A1, FAM162A, FAM222B, FAM3C, FAM78A, FEZF2, FLNA, FYCO1, GBF1, GCA, GDF10, GFI1, GFPT1, GNAI2, GNE, GNS, GOLGA1, GPKOW,
GPR137B, GRAMD1A, GSTT2, GUCY1A1, H2AC12, HAND1, HAUS8, HCP5, HOXB8, HSPA2, HTT, HYAL3, IDNK, IFIT1, IFIT2, IFIT5, IFITM1, IFITM3, IL2RB, INAVA, IQCF2, IRAK2, IRF8, IRF9, ISG15,
ITGA5, JKAMP, KCNJ8, KCTD13, KCTD2, KHNYN, KIAA0513, KLHDC8B, KLK2, KLRK1, KMT2B, KRTAP5-5, LEPROT, LINC00159, LINC00494, LINC00926, LINC01550, LOC100652930, LOC153577, LOC645166, LPCAT1, LYPLA2, M6PR, MAP3K11, MAPRE3,
MBD6, MBOAT7, MCF2L, MED30, MFAP3, MICA, MIER2, MIGA2, MIR24-1, MIR34A, MIR384, MIR552, MKRN1, MR1, MRPL17, MSL3B, MT1F, MT1X, MTLN, MTMR9, MYLIP, NAGK, NCEH1, NECAP1, NETO2,
NHLRC3, NKIRAS1, NPAP1, NPL, NR1H2, NRBP1, NRIP3, NUBP1, NUDT16L2P, NYNRIN, OR13C3, OR9G4, OSTM1, OTUD3, OVCH1, P2RY11, PCA3, PCDH20, PDCD10, PIR, PLAC8, PLS1, PMF1, PNPLA6, PROK1,
PTGS2, PTK7, PWRN2, RAB11FIP5, RAB2B, RCE1, RDH12, RGMA, RMDN3, RNASEL, RNF125, RNF149, RNF4, RNH1, RRAGD, SAMD9L, SGPP1, SH3PXD2A, SLAMF1, SLC2A3, SLC36A1, SLC40A1, SLC46A3, SLC49A4, SLITRK5,
SMCO3, SNHG10, SNORA12, SNORA14A, SNORD114-3, SNORD114-8, SNORD3C, SNORD66, SNX12, SP110, SPATA2, SPATA31A3, SPRYD3, SPTSSA, SRPX, ST6GALNAC6, STXBP2, SUMF1, SV2A, SYBU, TCAM1P, TENT5B, TGFB1I1, TGM4, TMEM109,
TMEM127, TMEM182, TMEM245, TMEM63B, TMEM64, TMEM87A, TMEM9B, TMSB15A, TOR3A, TPST1, TRABD2B, TRAM1L1, TRAPPC14, TRIM45, TTTY22, TUSC1, UBE2Q2, ULBP2, VSIR, XYLT2, ZBTB4, ZDHHC18, ZFP36L1, ZFYVE26, ZIC1,
ZNF239, ZNF285

Down-regulated or lower (348):
CFAP119 DPP9 RNF39 RPS6KB1 GNGT1 SMCHD1 TIPARP MMD CNTNAP3 TMEFF1 RPF1 RALYL CYB5A FKBP1B CPLANE2 CEP295 ORAI2 RASEF F13A1 RAB29 TMEM106A DRC2 YAP1 TMEM237 MIR1227
PIGX MAP7D1 LOC646214 RB1CC1 LCA5 CENPP CLIC4 RRN3 ZNF845 KPNA4 ACAD9 ERCC6L2 AFF4 SPATA17 PPIL6 SRSF11 RHOQ DENND1A GPAM CADM1 TTLL5 IQCC SLC25A13 OR2M4 BRWD3
PTPN11 CACNA2D3 OR2J3 COX11 SERGEF ZNF570 ABHD1 RNU1-28P SLC2A4 RHOBTB3 SSR1 METTL15 ZNF682 PTBP2 RINT1 EPCIP-AS1 SEMA3F RPAP2 ZNF256 RNF103 TMEM198 NSUN6 SMYD2 HERC1 TSPAN17
BEST1 LSMEM1 ASPNAT LINC02209 SLC71A3P RBM34 PVT1 RIOK3 PM20D1 RNF43 MYB MIR2116 UBE2T ALG5 RSRC2 RAB6C-AS1 ALPP NUBPL TMEM158 LRP8 GTF2H3 RBMS2 CEP43 EIF3J SNORD33
SYNE3 ZNF510 JUN SIGLEC14 SIVA1 RUVBL1 NRAV SNHG12 GARS1 EIF5B NR1D2 PRR5-ARHGAP8 IQCK MARCHF5 KLHL9 SDCCAG8 RBM33 CCDC81 SCRN1 REEP1 CCR4 SNHG15 NFIB ARL3 CFAP69
DNAH17 WNT5A OGFRL1 MOB1B RANBP10 RCOR3 STMND1 BCYRN1 ARHGAP10 ERC2 AEN KBTBD6 ATAD2B WDR36 ZNF563 RSF1 FABP5P3 CCP110 STC2 FTO SRRM1 IMPA2 PSKH2 THUMPD2 CIAO2A
FIGN BMPR2 SNORD139 CELF3 ATP8A1 DTD1 LRRC42 SLC38A1 ZSCAN30 CPLX1 PGBP HHLA1 RRP1B EMC1 DPY19L4 AOC4P EEPD1 ARL16 IL1R2 EXOSC8 PRPF39 H1-2 CEP112 TM7SF3 KCNK3
ID1 SNAP29 R3HDM1 POLQ HDGFL3 PSMC3IP POLR2L LINC00938 H4C15 SH3GL2 SNORD68 FGFR1OP2 GTF2H1 OVGP1 NSRP1 MIR610 ZNF654 BMS1P1 RAPGEF2 TAF1D PBX1 ZNF750 HDHD2 DHRS2 ABI3BP
SCHIP1 MOSPD1 PROX1 ZEB1 PUDP HRK ZBTB41 CDK12 MCHR1 INHBE DR1 VCPIP1 MRPS34 IGFBP2 ZNG1E MAP3K13 ANKRD33B MDM4 CCDC34 GPC4 MIR1204 CELP KCTD9 SCPEP1 ACADM
SH3GLB1 FAM231C H4C14 MAPK15 CNOT6 ITCH DDB2 PRR25 FKBP5 GZF1 TWSG1 CFAP210 SPATA18 C2CD4A CFAP141 SCLT1 CRIP2 ZNF14 ADM2 NRG4 ERGIC2 MTCH2 MCM6 SNHG17 DNAI7
TAF4B NAA50 CYCS UBE2E1 SLAMF7 CANX TRPC1 CARMIL2 LRRC46 SH3BGRL2 PELI2 RAMP2-AS1 POLR1E ABHD10 SNORA33 CIB4 SCARNA27 SERBP1 SART3 RBM15 MIR489 ALKBH8 LMAN1L MATCAP2 TFR2
RAB8B ZC3H12D PDCD5 CPNE8 DNAJC25 EDRF1 GOLGA4 SLC29A1 IFT27 LRRFIP1 H4C8 PP14571 ZBTB6 OAF GTF2A2 TMEM47 H2BC11 SPRED2 POMZP3 PRR4 PREP CISD3 POLE3 TSN FYTTD1
GLB1L2 LRRC37A GPD1L STX8 PLAGL2 RNF14 ELOVL4 ZMYM4 ANXA4 TFCP2 RPL36 APLNR ARRDC4 CAMKMT SERPINE2 RAPGEF6 CTH TAMM41 RFX3 ZFAND1 ZNF641 ASNS TAF15 SNX13 BCAT1
AIRIM INSM2 EIF4H GAGE12F EIF4EBP2 TRIB1 SSTR2 SNRNP25 ORMDL3 SRBD1 LPIN1 PIBF1 RAB36 HOTAIR HSD17B7 RABEP1 TNIK TRIQK LYPD2 TMED10 ITPK1-AS1 C9orf78 H2AC6
